Gene list: Esmolol
Species: Homo sapiens
Database: Enrichr library LINCS L1000 Chem Pert Consensus Sigs
Set type: genes differentially expressed after treatment with a drug or compound
Resource: https://maayanlab.cloud/sigcom-lincs/#/Download

Up-regulated or higher (247):
A2M ABCA8 ACTA2 ADD3 AK4 ALDH5A1 ANK2 ANXA6 AQP1 AQP9 ARHGEF6 ARL6IP1 ASCL1 ASH2L ATF3 BAALC BARD1 BCHE BCL2A1 BIN1 BPHL C7 CANX CAPN3 CARHSP1
CARMIL1 CASP2 CASP7 CCL21 CCL4 CDC25B CDH2 CEACAM1 CEACAM5 CEACAM6 CFI CHEK1 CHL1 CHMP2A CHODL COCH COL3A1 COL5A2 CORO1A COX5A COX7C CRABP1 CRIPT CRYAB CX3CL1
CXCL12 CXCL14 CXCL2 CXCL3 CXCL8 CYBA DCN DDHD2 DEFB4A DHFR DIRAS3 DLK1 DOK5 DPYSL3 DSP E2F2 EGR3 EIF2S3 EIF3E EIF3F EIF5A EPCAM ERGIC2 FABP4 FABP7
FAR2 FCGR3B FGF1 FMO1 FMO2 FZD1 G0S2 GABPB1 GAP43 GATA6 GGH GINS1 GLO1 GNAS GPER1 GPM6B GSTA4 HELLS HEY1 HEY2 HIGD1A HOMER1 HOPX HSP90AA1 HSP90B1
HSPA8 HSPD1 ID4 IER3 IFI27 IFI6 IFIT1 IFIT2 IFIT3 IFITM1 IGF2BP2 IGFBP2 IGFBP5 IL2RG IL33 IMPDH2 ITGB1BP1 KCNJ15 KLF2 KLF4 KLF6 KLK10 KLK11 KRT1 KRT15
KRT5 LMBRD1 LPL LRRN3 LSM5 LUM LYN LYVE1 MAB21L2 MARCKS MARCKSL1 MATN2 MCL1 MGP MMP12 MOXD1 MRPS16 MT1E MT1F MT1G MT1H MT1HL1 MT1M MT1X MT2A
MX2 MXRA7 NCALD NDUFB11 NDUFB5 NFATC3 NFIB NMI NOLC1 NPIPB3 NRAS NRN1 NSA2 NSG1 NUDT21 NUTF2 OAS1 OAS2 OASL OSTF1 OXTR PALMD PCNA PCYOX1L PDE4B
PDGFRA PDIA6 PHF11 PHLDA1 PI3 PIGP PLGRKT PLP1 PLSCR3 PLSCR4 PMAIP1 PPA1 PPP1R13B PPP2R2B PRDX4 PROM1 PSIP1 PSMG2 PTGER2 PTX3 QTMAN RALB RBBP4 RBM34 RELN
RGS4 RPL14 RPL36 RPS25 RRAGD RSAD2 S100B SAT1 SATB2 SCRG1 SERPINA3 SETD6 SHCBP1 SLC6A14 SLIRP SNX11 SOBP SORL1 SOX10 SPARC SPARCL1 SPATS2L SPP1 SPTBN1 STT3A
STUB1 SUCLG2 TDO2 TFDP1 TGFBR3 TMEM59 TOMM20 TPD52 TREM1 TSPAN8 TUBB2A TUBB2B TWIST1 TXNIP TYRP1 UGCG UQCRH USP18 VPS35 WIF1 YWHAZ ZNF586

Down-regulated or lower (247):
ABCG1, ACADVL, ACTN1, ADCY1, AKR1C1, AKR1C2, AKR1C3, ALCAM, ALDH1A1, ALDH4A1, AMIGO2, ANXA4, AP1M2, AP2S1, APBB2, ARG2, ARNT2, ASGR2, ATG4B, ATP10D, AXL, BASP1, BCAM, BCL2L1, BEX1,
BEX3, BEX4, BIK, BLVRB, BMP4, CA12, CA2, CAMK2N1, CARD10, CAV1, CAV2, CBS, CBX7, CCDC86, CCND1, CD1E, CD40, CD8A, CDC34, CDH13, CEBPA, CEMIP, CHAC1, CHN2, CITED2,
CLEC10A, CLTB, CNDP2, COL4A2, COL4A5, COL4A6, CSTA, CTBP2, CUX1, CXCL9, DACH1, DEGS1, DGKA, DGKD, DGKZ, DHRS2, DPM3, DSE, EEF1A2, EFHC1, EFHD2, EGF, EHD2, EIF3B, ELK3,
ELL2, ENPP2, EPAS1, EXT1, FADS3, FASN, FCER1A, FIS1, FKBP4, FN1, FST, FUCA1, FXYD2, FZD2, G6PD, GABBR1, GADD45A, GALE, GAS6, GCLC, GDF15, GLIPR1, GPNMB, GPRC5C, GREM1,
GSE1, HBD, HEXA, HMG20B, HMGCS2, HOMER2, HOXA10, HSPB8, ID1, IGF2R, IL32, INA, INPP5A, KIAA0232, KIAA0513, KRT18, KRT19, KRT7, KRT8, KRT81, KYNU, LEF1, LGALS1, LGALS2, LOXL2,
LRRC15, LTBP1, MANBA, MAP3K7CL, MAP7, MB, MET, MICALL2, MMP7, MN1, MOCOS, MRPS2, MTCL1, MTRR, MUC1, MYOF, NAPA, NAV3, NEFH, NELL2, NFE2, NID2, NIT1, NNMT, NOTCH1,
NPTX2, NR3C1, NUAK1, NUCB1, NUP85, NUPR1, NVL, NXN, P2RX1, P3H2, P4HTM, PACSIN2, PAK1, PDGFC, PDLIM7, PEA15, PERP, PHACTR2, PIEZO1, PITPNC1, PLD3, PLXNB2, PMM2, PON3, PPP1R3C,
PVALB, PXDN, RAB31, RCAN2, RELB, REXO2, RGS13, RNF6, ROBO1, RTN1, RTN2, RUNX3, RXRA, SAMM50, SERPINB2, SH3BP4, SHC1, SLC25A1, SLC25A14, SLC30A1, SLC33A1, SLC38A1, SLC3A1, SLC7A11, SLC7A5,
SMAD7, SMTN, SNAP25, SOCS2, SPINT2, SPR, SRC, SSBP2, STAM, STC1, STC2, STEAP3, SYBU, SYT1, TAX1BP3, TBC1D8, TBC1D9, TBL1X, TENT4A, TES, TFPI2, TFR2, TGFB1, TGFBI, TGFBR2,
TGM2, TIMP1, TLN1, TMEM158, TNFRSF1A, TNNT1, TPD52L2, TPPP3, TPSAB1, TPSB2, TRIB3, TRPM4, TSC22D1, TST, TYMP, USP3, VAMP1, VEGFA, VPS13C, YBX3, ZFP36L1, ZHX2
